# LXR-623

Organism: Homo sapiens
Source: Enrichr library Proteomics Drug Atlas 2023
Set type: proteins whose abundance changes after treatment with a compound
Resource: https://www.nature.com/articles/s41587-022-01539-0

Up-regulated or higher (147):
ABCD1, ABHD2, ABHD3, ABTB1, ACSL4, ADCY5, AKAP12, ALKBH7, AMOT, ANAPC11, ARHGEF3, ARHGEF39, ARL4C, ARL6IP1, ATOX1, B2M, BAIAP3, BCLAF3, BHMT, CACNA1E, CCDC170, CCDC9B, CDA, CDC42EP3, CDKN1A,
CEP55, CLIC3, COX20, CRYBG2, CTTNBP2, CYBA, CYBRD1, CYP1A1, CYP24A1, DAP, DCHS1, DEGS1, DERPC, ELF4, ENO1, EPB41L1, EPN3, ESAM, EVI5, F2RL1, FGFBP1, FOXP4, GEM, GFPT2, GGA2,
GLS, GREB1, GRK5, GRK6, HMGCR, IFNGR1, IFT22, IL6ST, INPPL1, IRAK2, ITGB2, KCNAB2, KCNK1, LPCAT3, LYST, MAF1, MAFF, METTL17, MEX3C, MIDN, MOCS1, MPZL2, MRPS24, MYH13, MYRF,
NDRG2, NFAT5, NGFR, NIPA2, NME3, NOP10, NOVA2, NR4A2, PALM, PALM3, PCDH1, PCMTD1, PDCD4, PDIA4, PDLIM5, PET100, PJA1, PML, PTP4A2, QTGAL, RAB11FIP4, RBX1, ROGDI, SCD, SEMA3A,
SEMA4C, SEMA4D, SH3PXD2A, SLC25A29, SLC25A30, SLC25A44, SLC2A1, SLC38A2, SLC6A6, SMAD3, SMO, SPCS1, SPPL2A, SPRTN, SQLE, SREBF1, SRSF8, STYK1, SUMO1, SYNPO, SYPL1, TACSTD2, TAF8, TLE5, TMEM135,
TMEM51, TMEM98, TMPO, TNFRSF6B, TNKS2, TP53I11, TSKU, TTYH2, UNC119B, UQCRB, UQCRQ, USP31, USP43, USP6NL, ZBTB17, ZFP30, ZFP62, ZNF174, ZNF175, ZNF250, ZNF567, ZNF740

Down-regulated or lower (147):
- ABCA3 (ATP binding cassette subfamily A member 3)
- ABCF1 (ATP binding cassette subfamily F member 1)
- ABHD5 (abhydrolase domain containing 5, lysophosphatidic acid acyltransferase)
- ABL1 (ABL proto-oncogene 1, non-receptor tyrosine kinase)
- AMACR (alpha-methylacyl-CoA racemase)
- ANTKMT (adenine nucleotide translocase lysine methyltransferase)
- ATF6B (activating transcription factor 6 beta)
- ATP23 (ATP23 metallopeptidase and ATP synthase assembly factor homolog)
- ATXN3 (ataxin 3)
- ATXN7L3 (ataxin 7 like 3)
- B9D1 (B9 domain containing 1)
- BAIAP2 (BAR/IMD domain containing adaptor protein 2)
- BORCS5 (BLOC-1 related complex subunit 5)
- C1QTNF3 (C1q and TNF related 3)
- CCDC14 (coiled-coil domain containing 14)
- CCN3 (cellular communication network factor 3)
- CEP104 (centrosomal protein 104)
- CEP72 (centrosomal protein 72)
- CHAC1 (ChaC glutathione specific gamma-glutamylcyclotransferase 1)
- CNTLN (centlein)
- COMMD9 (COMM domain containing 9)
- COQ10B (coenzyme Q10B)
- COQ2 (coenzyme Q2, polyprenyltransferase)
- COQ4 (coenzyme Q4)
- CR2 (complement C3d receptor 2)
- CXCL16 (C-X-C motif chemokine ligand 16)
- DPP4 (dipeptidyl peptidase 4)
- DZIP3 (DAZ interacting zinc finger protein 3)
- E2F2 (E2F transcription factor 2)
- EEF2KMT (eukaryotic elongation factor 2 lysine methyltransferase)
- ELK1 (ETS transcription factor ELK1)
- F13A1 (coagulation factor XIII A chain)
- FABP6 (fatty acid binding protein 6)
- FGB (fibrinogen beta chain)
- FGF2 (fibroblast growth factor 2)
- FNIP1 (folliculin interacting protein 1)
- FUT1 (fucosyltransferase 1 (H blood group))
- GINS3 (GINS complex subunit 3)
- GNAZ (G protein subunit alpha z)
- GPR108 (G protein-coupled receptor 108)
- HELQ (helicase, POLQ like)
- HERPUD1 (homocysteine inducible ER protein with ubiquitin like domain 1)
- HFE (homeostatic iron regulator)
- HGFAC (HGF activator)
- HGH1 (HGH1 cochaperone)
- HOXB9 (homeobox B9)
- HSPA8 (heat shock protein family A (Hsp70) member 8)
- IFI30 (IFI30 lysosomal thiol reductase)
- INAVA (innate immunity activator)
- JMJD4 (jumonji domain containing 4)
- JUN (Jun proto-oncogene, AP-1 transcription factor subunit)
- KIF27 (kinesin family member 27)
- KLHL27 (kelch like family member 27)
- KMT2B (lysine methyltransferase 2B)
- KMT2C (lysine methyltransferase 2C)
- LAMB3 (laminin subunit beta 3)
- LMLN (leishmanolysin like peptidase)
- LRFN3 (leucine rich repeat and fibronectin type III domain containing 3)
- LRRC8B (leucine rich repeat containing 8 VRAC subunit B)
- LTN1 (listerin E3 ubiquitin protein ligase 1)
- MARK2 (microtubule affinity regulating kinase 2)
- MGMT (O-6-methylguanine-DNA methyltransferase)
- MID2 (midline 2)
- MOCS2 (molybdenum cofactor synthesis 2)
- MROH6 (maestro heat like repeat family member 6)
- MYO18B (myosin XVIIIB)
- MYPOP (Myb related transcription factor, partner of profilin)
- N4BP2L2 (NEDD4 binding protein 2 like 2)
- NBPF20 (NBPF member 20)
- NCBP2AS2 (NCBP2 antisense 2 (head to head))
- NOL3 (nucleolar protein 3)
- NPHP3 (nephrocystin 3)
- NRP1 (neuropilin 1)
- NUDT14 (nudix hydrolase 14)
- P2RX4 (purinergic receptor P2X 4)
- PAFAH1B2 (platelet activating factor acetylhydrolase 1b catalytic subunit 2)
- PCK2 (phosphoenolpyruvate carboxykinase 2, mitochondrial)
- PEX7 (peroxisomal biogenesis factor 7)
- PHF19 (PHD finger protein 19)
- PLD6 (phospholipase D family member 6)
- PLIN2 (perilipin 2)
- PLSCR1 (phospholipid scramblase 1)
- PMF1 (polyamine modulated factor 1)
- PNPLA2 (patatin like domain 2, triacylglycerol lipase)
- PPARD (peroxisome proliferator activated receptor delta)
- PPCDC (phosphopantothenoylcysteine decarboxylase)
- PPP1R2B (PPP1R2 family member B)
- PROS1 (protein S)
- PRR5 (proline rich 5)
- PSEN2 (presenilin 2)
- RAB30 (RAB30, member RAS oncogene family)
- RADX (RPA1 related single stranded DNA binding protein, X-linked)
- RGN (regucalcin)
- RNF111 (ring finger protein 111)
- RNF130 (ring finger protein 130)
- RPE (ribulose-5-phosphate-3-epimerase)
- RTL6 (retrotransposon Gag like 6)
- S100A14 (S100 calcium binding protein A14)
- SELENOF (selenoprotein F)
- SESN1 (sestrin 1)
- SESN2 (sestrin 2)
- SH2D5 (SH2 domain containing 5)
- SLC12A8 (solute carrier family 12 member 8)
- SLC25A36 (solute carrier family 25 member 36)
- SLC25A39 (solute carrier family 25 member 39)
- SLC25A52 (solute carrier family 25 member 52)
- SLC2A4RG (SLC2A4 regulator)
- SLC37A1 (solute carrier family 37 member 1)
- SLC7A11 (solute carrier family 7 member 11)
- SLC7A5 (solute carrier family 7 member 5)
- SNX10 (sorting nexin 10)
- SPTB (spectrin beta, erythrocytic)
- SRD5A3 (steroid 5 alpha-reductase 3)
- STC2 (stanniocalcin 2)
- STEAP1 (STEAP family member 1)
- TAPT1 (transmembrane anterior posterior transformation 1)
- TMC4 (transmembrane channel like 4)
- TMEM143 (transmembrane protein 143)
- TMEM64 (transmembrane protein 64)
- TMPO (thymopoietin)
- TNFAIP1 (TNF alpha induced protein 1)
- TOR1AIP2 (torsin 1A interacting protein 2)
- TPGS2 (tubulin polyglutamylase complex subunit 2)
- TPK1 (thiamin pyrophosphokinase 1)
- TRIB3 (tribbles pseudokinase 3)
- TSPAN4 (tetraspanin 4)
- TTC39A (tetratricopeptide repeat domain 39A)
- TVP23C (trans-golgi network vesicle protein 23 homolog C)
- UBE2B (ubiquitin conjugating enzyme E2 B)
- UBL7 (ubiquitin like 7)
- UBXN8 (UBX domain protein 8)
- UPP1 (uridine phosphorylase 1)
- VCF1 (VCP nuclear cofactor family member 1)
- VGF (VGF nerve growth factor inducible)
- WHR1 (winged helix repair factor 1)
- WIPI1 (WD repeat domain, phosphoinositide interacting 1)
- ZKSCAN2 (zinc finger with KRAB and SCAN domains 2)
- ZNF12 (zinc finger protein 12)
- ZNF2 (zinc finger protein 2)
- ZNF200 (zinc finger protein 200)
- ZNF263 (zinc finger protein 263)
- ZNF33A (zinc finger protein 33A)
- ZNF623 (zinc finger protein 623)
- ZNF675 (zinc finger protein 675)
- ZNF749 (zinc finger protein 749)
- ZSCAN5A (zinc finger and SCAN domain containing 5A)
- ZSWIM6 (zinc finger SWIM-type containing 6)
